# Cell-essential genes in MDA-MB-157

Organism: Homo sapiens
Source: BioGRID ORCS
Library: Avana (CRISPRn, knockout, Cas9)
Format: Pool, negative selection
Genes scored: 17670
Analysis: CERES
Hit criterion: Score.2 (FDR) < 0.05
Study: Meyers RM (2017), PMID 29083409

To identify gene hits at an FDR < 0.05, ORCS estimated FDRs for the CERES Avana dataset using customized gold-standard positive and negative sets of genes. The custom positive set included genes essential in at least 90% of cell lines in both the CERES Avana dataset (PMID:29083409) and the 10 lines included in Bertomeu et al. (PMID:29038160). The custom negative set included genes essential in zero cell lines from one of the two datasets and in <=10% of the other dataset.

Hits (1656):
PSMA1, SMU1, RAN, GINS2, PSMB3, SNRPD1, PSMA3, EIF2S1, PSMD14, PSMA6, PRPF19, SF3B3, CCT3, PSMD7, PHF5A, KPNB1, SARS1, SNRPF, ETF1, SNRNP200, POLR2E, ANKLE2, POLR2L, ATP6V1B2, CDK1,
SS18L2, LSM2, POLR3A, NARS1, ATP6V0C, RUVBL1, YARS1, CHEK1, DBR1, YRDC, COPB1, TUBB, CHMP6, RPL37, MMS22L, RPL12, RRM2, PPP2R1A, KIF11, VCP, HNRNPK, BUB3, NUDT21, CDC45, PRPF31,
POLD3, RNGTT, PSMA2, SNU13, COPB2, SF3A1, DTYMK, HSPA9, RPL23, VPS25, PCNA, WEE1, WBP11, ALG11, ATP6V1F, DONSON, XAB2, RPL4, EEF2, POLE, PSMA5, ORC6, SBDS, AARS1, RRM1,
ERH, SNRPD2, WDR82, PRPF8, SNRPB, BUB1B, UTP15, RPS11, KARS1, RPL18, NEDD8, ALDOA, RFC3, COPG1, EIF3CL, TXNL4A, ESPL1, CHAF1B, CDC16, INTS11, NAA50, RPS16, PSMB5, CDC123, CHMP2A,
RPL14, SRSF2, HNRNPH1, RPA1, SF3B4, SNRPA1, POLR2J, DNAJC17, CDC5L, RPS6, SFPQ, RPS13, UTP4, FAU, TIMELESS, USP5, FARSB, POLR2A, NIP7, SRSF3, SF1, HAUS1, WDR43, PPWD1, ATP1A1,
DDB1, LYRM4, LRR1, PSMA4, INTS6, RPS29, RPL10A, PRIM1, TARS1, GINS1, EIF3A, NEDD1, ATP6V1A, INTS9, MTBP, POLR2I, CDCA8, UBR4, CDT1, DUT, BUD31, RPL11, TBC1D3C, RPS20, PUF60,
POLE2, SF3A2, RPL3, PRKRA, TUT1, POLR2B, PRELID1, SMC2, PRPF38A, POLR1C, CDC7, MED30, FBL, RBM14, SPC24, RUVBL2, NUP93, ECD, ARL2, DYNLRB1, BRF2, TCP1, DHX15, NOP2, TRMT112,
CDK7, SNRNP70, ANAPC4, SRSF7, SPOUT1, LUC7L3, RBM8A, CWC22, PFDN2, TUBGCP2, NUTF2, CLNS1A, CARS1, PSMD4, EXOSC8, MED8, YJU2, CDC27, UBL5, MAK16, MTREX, LSM7, RPLP0, UBTF, RPS24,
XPO1, COPA, AURKB, RPL9, RPL24, PLK1, CIAO3, ANAPC11, TFRC, PSMB4, ACTL6A, SAE1, ISCU, DYNC1I2, RBM22, RPLP2, DHX8, NSF, SRP54, PAFAH1B1, ATP6V0B, SF3A3, TONSL, DYNC1H1, LTO1,
RFC2, RPL19, RPL17, PMPCA, MVK, EIF4A1, RPL27, NCAPG, POLR2D, U2AF1, CNIH4, RPS17, NUP43, WDHD1, SBNO1, CCT2, NOP58, SNAPC1, SON, RSL24D1, ISY1, GTF2B, PDRG1, WDR75, SNAPC5,
CRCP, CHD4, SYMPK, EIF4A3, NFS1, BUD23, RCC1, FEN1, WDR5, DDX47, CLTC, SNRPE, EFTUD2, RNPC3, CTCF, CSE1L, PPP1R10, CKAP5, HNRNPC, RPS15A, WDR7, PPP1R8, RACGAP1, TRAPPC3, NUP85,
PSMD6, SSU72, BANF1, DDX56, NUF2, RPL31, DCTN5, NUS1, MARS1, SUPT5H, RPS9, TBC1D3H, GTPBP4, CDC20, DHDDS, CHAF1A, POLD1, HMGCS1, SMG1, TOP3A, ATP2A2, CHERP, MCM2, GPN1, CLP1,
RPL7A, PTK2, CDK9, SNRPG, TRAIP, ARCN1, KIF18A, CHMP4B, GPN2, SDE2, MCM7, EIF5, GINS4, TUBA1C, EIF1AD, SUPT6H, MDN1, SLU7, CCNA2, LSM8, NAPA, CFLAR, CCT4, ZMAT2, GTF3A,
DDX49, GAPDH, XRCC6, SEH1L, CPSF3, AP2M1, PRPF6, EIF2B3, SF3B5, POLR2C, HINFP, POLR3K, CDC23, SART3, SF3B1, RPL18A, RPS19, RAC1, ZNF830, PSMD13, TRRAP, INTS3, ATP6V1G1, COPZ1, TPX2,
ZNF407, HSPE1, CUL1, POLR3H, NCBP2, DHX37, GSPT1, NCBP1, SEC13, RABGGTA, BORA, SNRNP25, FERMT2, MED11, EIF3G, CENPN, EIF3B, SF3B2, COPS6, GPN3, CPSF1, MARCHF5, PSMA7, SNW1, CDK2,
RSL1D1, PSMC3, PSMB2, SMC3, DPAGT1, RRN3, TOMM22, RPAP1, CENPK, ATP6V1E1, PDCD11, RPL8, PKMYT1, DTL, METTL16, TYMS, HNRNPM, MCM6, MED4, ZNHIT2, NUP160, TAF6, WARS1, TRAPPC8, SYS1,
SNRPC, CIAO1, ECT2, PSMD3, KDM2A, SNRNP35, FAM25G, PHB1, U2AF2, RABGGTB, PTPN23, MMS19, EIF3D, DDX55, DDX10, PCBP2, NUP62, NIFK, PAF1, ANAPC2, RPS28, RPL23A, PIK3C3, PSMC5, NUP205,
MED17, CRNKL1, MYC, TTC27, NUP133, CDCA5, DDX54, INTS1, SUPT16H, BIRC5, HAUS5, KIF23, QARS1, ELOB, RACK1, TANGO6, CAPZB, NOC3L, EXOSC2, DDX11, TRNT1, UTP20, PSMD11, RPL7, UBE2I,
RPL32, EIF3I, ANAPC1, AP2S1, PSMC6, ACO2, GEMIN5, RPAIN, RPS8, RBM25, HSPA5, USPL1, SMG6, POLR2H, ABCE1, CCT5, RPL5, MCM4, IMP3, BANP, CDC6, HYOU1, RPA2, PSMD1, CPSF2,
POLR1A, THOC7, ZPR1, JAZF1, PPP2CA, COPS4, FOXD4, TSR1, TSPYL5, CTDP1, PRMT1, NOP56, POLR2G, PMPCB, KCMF1, RBBP6, PCF11, TAF1C, LSM6, SMC4, DHFR, CPSF4, TICRR, WDR1, EEF1A1,
WDR12, SPC25, ST20-MTHFS, TBCA, MTOR, TARDBP, MCM5, GINS3, RPA3, PHB2, CIAO2B, NACA, EFL1, MED6, PSMD2, PWP2, TXN, DDX23, SACM1L, MFAP1, MED26, POLR3B, PRC1, IARS1, CFAP298,
RNPS1, UQCRH, GRPEL1, PRPF38B, UFD1, NRBP1, SNAPC2, PFDN6, NCAPD3, RAE1, PSMC1, GBF1, TBCD, MAGOH, HGS, UBAP1, RAD21, NELFB, ACTR1A, COPS5, RBMXL1, CIAPIN1, RANGAP1, THAP1, RPS12,
RBM39, AQR, BYSL, FBXO5, EIF2B2, RPS18, VARS1, ZNF559, NPLOC4, RRP12, MASTL, VPS41, SRP14, PAK1IP1, MAT2A, DDX18, POLR3F, ZNF207, HAUS3, PAM16, RPS3, GUK1, RPS2, EXOSC6, KRABD5,
RPS3A, DCTN6, TLN1, SRBD1, CNOT3, NSA2, SNAPC4, CHMP3, MCL1, TIMM10, TNPO3, RBM19, U2SURP, SEC61A1, DDX41, TAF5, NCAPD2, NDOR1, CRKL, PSMB7, PELP1, SSRP1, VPS28, HMGCR, ACTR2,
RPL13, SGO1, INTS5, CCT6A, SRSF11, RAD51, CPSF6, WDR3, NLE1, MED21, RPL27A, WDR74, NAT10, STX5, PRPF4, SNRPD3, GTF2E1, HARS1, XRN2, INCENP, BCAR1, MED22, WDR70, YKT6, UFM1,
SAP18, PRPF3, PMF1, AHCTF1, NMD3, CTNNBL1, NRF1, PNKP, TRAPPC4, INTS4, TBCC, NDC1, IMP4, NOP53, EBNA1BP2, SART1, POP5, PSMC4, NUP98, CDC42, SRRM1, POLR2K, IPO7, RPP21, COPS8,
SNRNP27, EXOSC5, MIS18A, KANSL3, ADAR, TOPBP1, POLA2, RPL35, NXF1, DNM2, HEATR1, ESS2, RPS14, RPS5, NDC80, FCF1, BRIX1, RPS27A, TRAPPC1, RPS23, SCFD1, EIF2B1, DIS3, TUBGCP4, GARS1,
NOP16, SAP30BP, AIRIM, EMC7, TOMM40, PLRG1, URB1, ILF3, RNMT, BRD4, YBX1, RIOK2, NUP153, CENPW, SMN2, RBBP5, DAD1, IK, ZSCAN20, ATR, DARS1, PRPF40A, IPO11, TRAPPC11, RPN1,
NELFA, SYF2, SMNDC1, ARMC7, TTK, SNAPC3, UBE2N, HAPSTR1, NUP88, VPS33A, RAB7A, EXOSC10, RMI1, GRWD1, KAT8, RPL37A, AURKA, UBE2M, RPF2, PPIE, ETFB, RBBP8, NOP14, SOD2, H3C15,
GPS1, RGPD6, SRCAP, TBL3, ZFP90, VPS18, AGAP6, BCLAF1, PPIL4, POLR2F, DDX42, EIF4E, ANAPC15, NBEAL1, GTF2E2, RMP64, POLR1B, GTF2A2, CCNK, TMED2, LONP1, CACTIN, NVL, NOC4L, CDC37,
RPL17-C18orf32, ACTR8, ELL, USP36, COPS3, XRCC5, TSG101, NOL6, MAD2L2, PPP1R7, HNRNPL, SNIP1, HAMP, EMC3, DMAP1, GJA3, THOC5, GGPS1, FPGS, DDX20, ACTR6, TRPM7, CDK11A, CSNK2B, OSGEP,
NRDE2, RRS1, PLA2G10, UBA3, VHL, ZC3H18, LETM1, TERF2, HNRNPU, ATP6V1C1, PES1, H2BC11, ABCF1, ELAC2, ZC3H8, GNL2, UBC, BMS1, SYT1, RANBP2, MED18, PABPN1, NUCB1, RFC5, MAD2L1,
TMED8, RPS25, GOSR2, GMPPB, UBE2L3, GEMIN6, RPS15, PSMB6, CCNB1, EIF2B5, RRP7A, NCAPG2, ITGAV, NOL10, VPS35, ANAPC5, NAA15, RPL26, USP8, NAE1, YARS2, RBM28, FNTB, ELP3, RPL36,
EPRS1, CEP131, SOD1, GNL3, WDR77, PAXBP1, UBA5, ERCC2, CCAR1, CCNH, STX18, TIPIN, PPAN, DDX51, NCKAP1, TUBA1B, MRTO4, THOC1, SKA3, POLR3E, GPX4, SPCS2, LSG1, GGTLC2, MCM3,
ADSL, GRB2, NSMCE1, EIF4B, EIF3E, XRN1, TTI1, HSPE1-MOB4, EIF6, RPL15, PYM1, HDAC3, DCTN2, LRRC37A3, SLC7A6OS, PDCD2, CWC27, OR1J1, NUP107, EP300, CCT8, SMARCB1, SMG5, NPAT, ZCCHC9,
KRI1, MEPCE, PSTK, RNF4, ACIN1, EXOSC4, IPO13, RTF2, EP400, PPP1R2, WDR18, SASS6, NUP214, DBF4, HMGN2, OR2T3, SIN3A, SLC39A7, PCBP1, RNF8, EXOSC7, MIS18BP1, ATL2, WDR55, FIP1L1,
ORC1, KRR1, TOP2A, SKP2, FAM86B1, RPL6, TPT1, CSTF1, UTP3, DPH3, PPP6C, OR4F4, LSM4, EIF2B4, PLK4, CSTF3, OR5K2, BOP1, RPLP1, TBCB, EIF5B, ZNF763, CHCHD1, PSME1, TRMT5,
GTF2F2, ALG14, LSM3, MCM3AP, SARNP, PNN, SNF8, ZBTB11, NOL12, GALP, VPS4A, HSPD1, UBA2, PPP4C, PSMB1, HAUS6, RAD17, SRSF10, CUL2, FARSA, SNRPB2, EIF3F, DDX24, ARRB1, EEF2KMT,
NUBP1, NBAS, STRN, NOL9, MIS12, CHLSN, RPTOR, ZMAT5, MPHOSPH10, POLR3C, ELP5, CDC40, PRMT5, SPRTN, CEBPZ, MON2, SF3B6, POLR3D, VDAC2, GOLGA6A, NAMPT, PFN1, EIF3M, ARIH1, TUBGCP3,
XRCC3, SFSWAP, SETD1A, TAF8, ERCC3, COPE, OR1D2, PREB, CENPT, COG3, TMEM258, FMC1-LUC7L2, RBM48, HAUS4, EEF1B2, PSMG4, NUBP2, TRPV3, GLE1, CHMP5, POLD2, DNAJC8, TFIP11, PSMC2, IFITM3,
TRIAP1, UPF1, OR7D4, PPA1, CENPE, VMA12, ZNF217, ZNF492, ARPC3, SPCS3, TGS1, PC, AAAS, SPDYE1, UBE2C, VIRMA, ALG2, SEM1, TMED7, ATP6V1H, NSMCE3, PELO, CENPC, EIF4G1, EIF1,
SEC16A, ANKRD20A2P, ZFP69B, CCNE1, RNF14, STRIP1, WDR24, KIN, TMA16, SEC61G, TINF2, CEP43, PI4KA, KLC2, COPS2, NUP155, ELP6, OR1E2, POTEG, RPP30, GTF2H4, LTV1, DHFR2, C19orf53, OR7A17,
POGZ, SNRNP40, ACTR10, TPR, CHTF8, THOC3, PXN, RARS1, LSM5, RPP14, CBX1, WNK1, ZNF317, ARGLU1, TUBB8, EAF1, TERF1, MRPL33, VPS51, NOP9, NUCLEOLIN, DDOST, ACTR3, UBE2D3, OR2M3,
TRAPPC5, MYO1H, ZNF254, TAF2, RPAP2, CDC73, ROMO1, GMPS, MED7, RBAK-RBAKDN, TMX2, WDR33, GTF2H1, PPARGC1B, NFYB, MED20, AFG2B, SRSF1, SDC1, NCAPH2, MRPS21, EIF3H, XPO5, CHGA, AHCY,
YPEL5, ATP6V1D, ZNG1B, UPF2, AGAP5, GNB1L, GEMIN7, CHMP7, NUP58, MKNK1, MZT1, PPIL2, FZR1, NUDC, SENP6, DHX33, ASF1B, MED29, CTR9, NHLRC2, DDX6, PGAM1, MED9, LCE1C, TPP2,
ANAPC13, ESF1, ARPC4, FGF10, AFG3L2, H2BC13, SMARCE1, TUBGCP5, TICAM2, INTS7, OR7A10, PDAP1, SLC7A5, RPL34, CCDC86, UBA52, IFT70A, DSN1, NCAPH, NFATC2IP, VMA22, KCNC3, PRRC2A, RRP15, EXOSC1,
PTPA, NUMA1, KRTAP5-7, EPN3, GEMIN4, KPNA2, TIMM44, TRIM37, NOPCHAP1, ZNHIT6, KANSL1, MYADM, NPHS1, URI1, RPL38, NUP35, CCT7, RBM17, RPP40, RPSA, ST20, SURF6, MED1, FBXW11, EXOC5,
GRAMD1A, HAUS8, DHX16, H2BC4, TAF7, DLG1, PPM1E, GFER, DDX27, ZNF442, IYD, FBXO42, DNAJC9, SHQ1, PKM, ALG1L1P, AKIRIN2, RPL41, RFC4, AFG2A, MNAT1, OR8D1, EIF5A, DDX21, KIFC1,
ARID2, ATP1B3, BRF1, DHX9, ELMO2, RPAP3, FAM32A, TMEM184A, SNUPN, RCL1, WAC, LSP1, WWTR1, MVD, TUBA1A, SUPV3L1, FXN, CMTR1, EWSR1, GPR61, INTS13, TTC1, SMC5, CRIPTO, NOL11,
OR6F1, HSCB, POC1A, AHCYL1, ATP6V0D1, IER3IP1, TAF10, NOB1, BUB1, NOTCH2NLA, ATRIP, PTPN11, TAF12, WTAP, EXOSC3, SEPHS2, SKP1, YEATS4, PCID2, KRT18, MED28, PSMD12, SLC35B1, RIOK1, SLC35G6,
CCDC174, NUP54, ZNF468, CFDP1, CDCA3, CENPH, ARF1, EEF1G, BRCA1, SRRT, YJU2B, PNISR, DDX19B, ZNF382, PSMG3, UBR5, PSMD8, AQP7, RFK, VPS37A, VPS13D, NFYC, C9orf78, DOHH, PIK3R4,
PPY, YTHDC1, TAMM41, RPL13A, DCTN3, KRT10, ASB4, NOL8, GTF2H2C, PPP1R15B, SLC7A8, EXOC3, DHPS, RPL7L1, POLR1F, LINC03124, KTI12, RPL36AL, ZNF253, YAE1, CDC25B, BDP1, NOP10, TELO2, CRLS1,
LIG1, SUGT1, NFRKB, NSRP1, MRPL21, DMXL2, PPP1R11, RAD51C, PGS1, CWF19L2, SPDL1, EIF4G2, GTF2A1, 729574, SLC25A10, RSRC2, RRP1, EMC1, LARS1, RBM33, MED10, EXOSC9, REV3L, URM1, KAT5,
DDX19A, RGPD4, LURAP1L, SEPSECS, ARGFX, RAD52, ATF4, C19orf25, VPS29, POLR1E, MARS2, ILK, POLR1H, NBPF3, RPS27, GLRX3, DSCR4, PABPN1L, ZW10, MRPL49, VMP1, KNL1, YY1, PLEKHG3, GYS1,
EEFSEC, RFT1, THOC6, MYBBP1A, CTAGE9, PPP2R3C, DERL2, SCAF1, CTDNEP1, SUGP1, TFDP1, ROGDI, GTF3C2, PHAX, FTSJ3, BAP1, SAP130, ATP5MF, FOXM1, SRRM2, NOM1, UBXN4, WSCD2, ZBED2, ZNHIT3,
ISG20L2, TRNP1, ZNF692, SDAD1, CTU2, OSTC, NUMBL, HSF1, BTBD9, TMEM167A, PPAN-P2RY11, CFD, SLC3A2, BRD2, TSFM, SRFBP1, SCYL1, ZCRB1, SERBP1, DEK, CENATAC, METAP2, TNNT2, H2AC12, BNIP1,
EXOC7, NKAPD1, CDAN1, NOLC1, ARPC2, OR2T4, KATNB1, LAMTOR3, H2BC14, NMNAT1, RNF40, RPF1, WDR46, SLC39A5, NPIPA5, TROAP, PBRM1, OTOP1, ZC3HC1, LCMT1, PPRC1, DYRK1A, UTP11, NAA25, MOG,
PPP1CA, H2BC6, NXT1, COASY, TTF2, POU5F1B, FRG2, TPI1, CNOT1, ZNF574, CHMP1A, ZNF676, HAO2, NAA35, RPN2, CCDC144A, RAB10, PDE4DIP, ZBTB17, LINC03040, SLC25A3, MTPAP, URB2, HECTD1, GSDMA,
INS, INTS14, TSEN54, KIF20A, TIMM13, RAD54L, LIMS1, CBLN1, VCPIP1, UTP18, TBC1D28, BRAT1, BCCIP, AIDA, USP7, OR1J4, ANAPC10, KANSL2, NOS1AP, RAD51D, LAMTOR4, SRP68, ANKRD11, SDHD, NPIPA1,
ZNF169, INTS2, HCRTR1, HNRNPR, MED27, FBLIM1, UTP6, SYVN1, UBALD1, USP39, MINDY2, ZNF14, CCDC9, TSC22D2, SLC38A7, SRP72, ZNF335, CHCHD4, RANBP1, TUBGCP6, TOMM20, RPE, XYLT2, KPNA6, DDX46,
ASPM, CDC26, TGFB1I1, SLC39A10, RTF1, MRPL41, MRPL12, SKIC8, OR2T29, DIAPH3, ASH2L, NAA20, RPS7, ORC5, FLII, TIMM9, HOXD13, ICE1, EMC4, MRPL57, WDR25, DCLRE1B, IFNLR1, INTS8, MRPL4,
LRRC37B, UXS1, PPIA, DIDO1, ITGB7, PPIAL4G, GOLGA8K, H3-3A, ELP2, NPEPPS, RIC8A, ELOA3BP, HMGA1, SUDS3, RHPN1, HGF, RNF5, CNN2, OSBP, CTPS1, KLHL11, KMT2D, WDR83OS, AK6, RTCB,
OR10Z1, NDUFS5, LAMTOR2, RPS19BP1, DOCK7, FAM133B, MOCS3, TNNT1, CORO7-PAM16, NOC2L, IFITM2, EXOC1, NAPG, WBP1L, KCNA10, BTF3L4, FKBP3, TBC1D3B, MKRN1, THAP11, HYPK, SLC2A1, DNTTIP2, OR51E1, GTF3C1,
DRG1, CYFIP1, CDIPT, DENR, GPX5, ZNF236, TMED10, ELP1, RTTN, INTS15, PGD, PRKRIP1, ZBTB4, MRPL45, RFC1, ERVW-1, C1D, ITGB5, CCDC59, LIN54, RPL28, RARRES2, WASHC4, MBTD1, RBBP4,
HJURP, TTC4, ABCG1, ALG1, DDN, NSMCE2, NDUFAF8, RAD9A, DYNLL1, NUDT4, THG1L, SDHAF2, TSSK3, UFL1, BCAS2, SMPD3, NOL7, BHMT2, UBE2H, COL11A2, C19orf12, ARFRP1, NCOA4, MRGBP, UBE2O,
MAP2K7, EXT2, OLFML3, MYCBP, FAF2, KRTAP4-2, DDX59, NPB, METTL14, SRF, RNASEK, CHD8, ALYREF, ERICH6B, TEPSIN, SUMO2, ZFC3H1, GTF2F1, CMPK1, SLC35G3, WDR88, IPPK, PPIL1, DDX5, ZNF74,
PYROXD1, PGPEP1, PSG8, H3C13, TVP23C, CKS1B

Cells: MDA-MB-157 (Breast Cancer Cell Line)
Setup: Timecourse, 21 Days
Phenotype: cell proliferation
